Organism: Homo sapiens
Source: Enrichr library LINCS L1000 Chem Pert
Set type: genes differentially expressed after treatment with a drug or compound
Resource: https://clue.io/

Up-regulated or higher (97):
- PRKCI (protein kinase C iota)
- EPAS1 (endothelial PAS domain protein 1)
- CLEC16A (C-type lectin domain containing 16A)
- BTN2A2 (butyrophilin subfamily 2 member A2)
- LIN7A (lin-7 cell polarity scaffold A)
- CFH (complement factor H)
- DERA (deoxyribose-phosphate aldolase)
- DPF2 (double PHD fingers 2)
- XK (X-linked Kx blood group antigen, Kell and VPS13A binding protein)
- GOLGA2 (golgin A2)
- PPM1H (protein phosphatase, Mg2+/Mn2+ dependent 1H)
- ITGA2B (integrin subunit alpha 2b)
- DTNA (dystrobrevin alpha)
- COCH (cochlin)
- PLPBP (pyridoxal phosphate binding protein)
- PPP1R14B (protein phosphatase 1 regulatory inhibitor subunit 14B)
- ZBTB24 (zinc finger and BTB domain containing 24)
- BMP3 (bone morphogenetic protein 3)
- ATP6V0A2 (ATPase H+ transporting V0 subunit a2)
- NUDT21 (nudix hydrolase 21)
- HUNK (hormonally up-regulated Neu-associated kinase)
- EFCAB11 (EF-hand calcium binding domain 11)
- PAGR1 (PAXIP1 associated glutamate rich protein 1)
- GRK6 (G protein-coupled receptor kinase 6)
- CAPRIN1 (cell cycle associated protein 1)
- POU3F2 (POU class 3 homeobox 2)
- CENPC (centromere protein C)
- PTPRC (protein tyrosine phosphatase receptor type C)
- DNTTIP2 (deoxynucleotidyltransferase terminal interacting protein 2)
- ALDH3A1 (aldehyde dehydrogenase 3 family member A1)
- APOE (apolipoprotein E)
- ZNF33B (zinc finger protein 33B)
- MS4A12 (membrane spanning 4-domains A12)
- LSM14A (LSM14A mRNA processing body assembly factor)
- EIF4B (eukaryotic translation initiation factor 4B)
- TAF4 (TATA-box binding protein associated factor 4)
- GAPDH (glyceraldehyde-3-phosphate dehydrogenase)
- ELAC2 (elaC ribonuclease Z 2)
- ANKRD10 (ankyrin repeat domain 10)
- UBAP2L (ubiquitin associated protein 2 like)
- NREP (neuronal regeneration related protein)
- CEP104 (centrosomal protein 104)
- MACO1 (macoilin 1)
- NPY (neuropeptide Y)
- ZNF586 (zinc finger protein 586)
- CALU (calumenin)
- OR10H2 (olfactory receptor family 10 subfamily H member 2)
- ZNF329 (zinc finger protein 329)
- CACNA1I (calcium voltage-gated channel subunit alpha1 I)
- LDLRAP1 (low density lipoprotein receptor adaptor protein 1)
- NOX4 (NADPH oxidase 4)
- TCP11L1 (t-complex 11 like 1)
- HSPH1 (heat shock protein family H (Hsp110) member 1)
- PTK2B (protein tyrosine kinase 2 beta)
- LMO4 (LIM domain only 4)
- HSPG2 (heparan sulfate proteoglycan 2)
- MELK (maternal embryonic leucine zipper kinase)
- PRNP (prion protein (Kanno blood group))
- HSP90B1 (heat shock protein 90 beta family member 1)
- VAMP2 (vesicle associated membrane protein 2)
- PHGDH (phosphoglycerate dehydrogenase)
- NPAS2 (neuronal PAS domain protein 2)
- SYNRG (synergin gamma)
- PLCE1 (phospholipase C epsilon 1)
- NFIB (nuclear factor I B)
- CCT6A (chaperonin containing TCP1 subunit 6A)
- L1CAM (L1 cell adhesion molecule)
- NRL (neural retina leucine zipper)
- INHBE (inhibin subunit beta E)
- NR0B2 (nuclear receptor subfamily 0 group B member 2)
- LOXL2 (lysyl oxidase like 2)
- TMEM97 (transmembrane protein 97)
- LILRB3 (leukocyte immunoglobulin like receptor B3)
- PTMA (prothymosin alpha)
- WASHC3 (WASH complex subunit 3)
- NPHS1 (NPHS1 adhesion molecule, nephrin)
- EIF1AX (eukaryotic translation initiation factor 1A X-linked)
- HAVCR1 (hepatitis A virus cellular receptor 1)
- AAK1 (AP2 associated kinase 1)
- APOF (apolipoprotein F)
- CA4 (carbonic anhydrase 4)
- DICER1 (dicer 1, ribonuclease III)
- TAOK2 (TAO kinase 2)
- POLD4 (DNA polymerase delta 4, accessory subunit)
- DVL1 (dishevelled segment polarity protein 1)
- LAP3 (leucine aminopeptidase 3)
- KRT6A (keratin 6A)
- NPR2 (natriuretic peptide receptor 2)
- TNFAIP8 (TNF alpha induced protein 8)
- FERMT2 (FERM domain containing kindlin 2)
- ITGB4 (integrin subunit beta 4)
- WFDC8 (WAP four-disulfide core domain 8)
- TAF6 (TATA-box binding protein associated factor 6)
- NEUROG3 (neurogenin 3)
- AP2S1 (adaptor related protein complex 2 subunit sigma 1)
- ADCYAP1 (adenylate cyclase activating polypeptide 1)
- ESR1 (estrogen receptor 1)

Down-regulated or lower (102):
BNIP3L, CCHCR1, EGOT, CTDSP1, CLEC4M, EIF3M, ABHD2, C9, ELAVL1, ADM, ADAM28, AIMP2, EEF1D, DDX3X, HESX1, ASGR2, COPB2, TOP2A, AICDA, DHRS2, BCAT1, CREBBP, CTNNA1, ESS2, FASTKD2,
CYFIP2, CHKA, UBE2J1, CYP4B1, CAMK1G, RXYLT1, CARD10, SKP1, AKAP1, RECK, FEV, COL2A1, MAPKAPK2, DSCR4, F11R, CTDP1, FGFR1, LINC01565, ADD3, CADM1, DAAM2, GAB2, GGA1, ASAP3, CACNB1,
NR1H2, HLA-DMA, ATP6V1D, YBX3, NUS1P3, TBC1D31, CASP3, CYSLTR2, AGPAT4, CCN2, FAM50A, STAT5B, APOC4, CEP83, CD3E, KIT, CLXN, CCL18, CCDC30, ASB1, EHMT1, FAM174B, TJP1, ARID5B, DCC,
FBXO11, SKIC2, ARHGAP25, JADE2, LYRM1, GATA3, RAC2, TNFRSF4, DNAJC22, CALM1, KIAA0753, DCAF6, CRYZ, DCK, CCL5, CCDC106, AKAP10, HLA-DRA, ABCE1, FDFT1, EGFR, GGCX, BZW1, CHKB, DSP,
BABAM2, DOCK2

Set: CPC013 HA1E 6H-np-009169-10.0
